Organism: Homo sapiens
Source: Harmonizome dataset LINCS L1000 CMAP CRISPR Knockout Consensus Signatures
Set type: gene perturbation
Association: gene-gene associations by differential expression of gene A following perturbation of gene B
Measurement: gene expression by L1000 assay

Increased expression (249):
S100P, CHAC1, CEACAM6, XIC, FBXO11, HSPB1, ANXA1, KRT13, SPRR3, CSRP2, EIF5, ATF3, NUDT9, IFI27, COG7, ZFAND5, AOC1, MPO, CHD7, GPRC5A, IRS2, PALLD, SERPINB2, HPGD, SLC5A6,
CLCA4, TPBG, GABRP, CCN2, RCBTB2, TMPRSS11E, FABP5, ECM1, CXCL12, AKR1B10, RRS1, NLRP2, LY6D, CRYAB, HSPA2, ITM2C, ACTA1, GPM6B, ABCG2, SFRP1, ASAP2, MAGEA3, YBX3, SLC2A5, CST7,
PHLDA1, MS4A3, CEACAM1, RHCG, AREG, ATP1B3, KLF4, CAPN3, PLAUR, TP53I3, KRT19, SLC2A3, PRTN3, ESRP1, SMC6, MKNK2, ANXA3, HSPB8, MAGEA12, ERAP2, VLDLR, FXYD3, MYO1B, ALDH3A1, KRT15,
S100A9, ARL14, HBEGF, KLF6, HSP90AA1, TCN1, RCAN1, SLC7A5, PADI2, CLTB, TTN, OLFML2A, TCIM, EMP1, TNNC1, DDIT3, CLDN7, CRISP3, GRK5, S100A11, GNAS, RAB11FIP1, PLIN2, CAPRIN1, CRCT1,
MAGEA4, S100A10, DCHS1, NRCAM, EPS8L2, FNDC3B, LXN, FIS1, ELANE, ACKR3, SIK1, FHL1, S100A12, HILPDA, ZBTB10, CDH1, SRPX2, FOSL2, S100A7, IFRD1, STC2, PFKFB3, HSPA6, WASHC4, PLCB4,
TKTL1, ADM, NMRK1, RNF44, PSCA, RELB, NEBL, NR4A3, ADD3, SCEL, TBX3, TMEM176B, MMP8, CDKN1A, CYP24A1, AGTPBP1, ACP1, PHLDA3, ANKRD11, ABCA1, PCTP, MAP1LC3B, JAK1, CEMIP, TSPAN13,
IVNS1ABP, CAV1, SCNN1A, RND3, RBMS1, DLD, CAMK2N1, ECHDC2, CXCL8, CRNN, MAFF, CDV3, BMP2, WARS1, ISG20, NKG7, KRT81, PER1, BPGM, PLP1, GAB2, FGFBP1, PIM1, PAN2, KLK13,
DUOX1, INSR, B4GALT4, BIRC3, SERPINB4, TARP, PKD1P1, PTCH1, ACTN4, PPP1R15A, MBNL2, MARCKS, CLIC5, RNF10, EPB41L3, SCD5, ADAM10, AEBP1, NCOR1, ARFGEF1, SLC16A1, KLHL41, NT5C2, HSPA1A, PODXL,
EDN3, KPNA4, FMO2, MCM2, DUSP1, TLE4, IL32, AKAP9, HSP90B1, PTGER4, RASSF2, PCSK5, HSPH1, ABCA8, INAVA, HLA-DQA1, IARS1, CHST11, MYO15B, HTR2B, NDEL1, PRNP, SOX10, USP36, TMEFF1,
SRSF5, LAMB1, STK10, TCF7L1, USP47, CEACAM8, CLIC3, ATF4, UPP1, RABAC1, FLT1, KRT20, PSG5, HSD11B2, TAGLN, SERPINB3, LGALS3BP, LDB3, NPIPA1, RRAGD, MINK1, COL15A1, PSAP, EHD3

Decreased expression (249):
TIMM22 SSBP2 SOX9 DNAJA3 HMGCS1 ADO PLK1 TXLNA WDR7 GSTM3 NMU DEGS1 DCLK1 IFI6 PMP22 RPS4Y1 FST ANPEP CYP51A1 SC5D TMSB15A HNMT IGFBP1 AKR1C3 NNMT
CRYM NRGN BTK SH3BGRL RTN1 CCL19 NINJ2 REEP1 SPON1 TMT1A CPE DHCR24 MSMO1 VTCN1 CLU CHN2 HS2ST1 TDO2 SIKE1 NSL1 TNC TRAPPC4 SELENOP AKR7A2 SEL1L3
SLC1A3 RAMP1 ABCC4 PTGS2 CFB PLEKHF2 CP CRIP2 SLC25A1 BNIP3 RBM3 COPS7A LSM2 ECI2 CDCA4 MAOB MARCKSL1 EMP3 SFTPB NREP FGFR3 POLE2 RAI2 NXT2 AHR
COLEC12 OSBPL10 NUPR1 TRIB2 MRPL12 RELN CHI3L1 C1orf115 NKX3-1 NDP IGFBP5 GCHFR CST3 ABCB6 MRTFB RDH11 TXNDC9 CYP1B1 TSPAN8 TIMM9 SNAP25 RPA3 RNASE1 ACSL4 NRN1
TRIM8 FUCA1 NPM3 SEPHS2 HLA-DOB SLC37A4 GAL CTSH ANOS1 TMX1 PDLIM4 GUSB SUV39H1 CCL21 SNRNP40 SPRY1 TMEM106B FDPS AZF1 CCNB2 SGMS1 S100A4 FASTKD3 MCUB LY86
RAPSN ARMCX6 LTBP2 SOCS1 IFT57 LY6E LEPR UROD AGT CPS1 FADS1 GNAO1 C4BPA THYN1 APLP2 ARMCX5 OSBPL3 SMYD3 ERI2 OGFOD3 SAC3D1 SERPINF1 PPP1CA ELK3 ITGB3BP
PHTF2 PDGFC CCL18 PRDX3 CXCL14 SPINK2 HOXC10 KCTD12 TGFBI LDOC1 MRPL49 BASP1 DCTPP1 CHST2 VCAM1 ELOVL5 DPYSL3 GSTT1 SERPINI1 CYBRD1 INSIG1 CBX3 NME7 BBLN NFYC
MGAT2 ACTL6A LYRM4 PGRMC2 GLUD1 NIPSNAP2 VEGFB H2AC25 FOLR1 ENC1 BMI1 SCRG1 TPSAB1 PRPS2 ADARB1 HSD11B1 EXOSC4 SAR1B MDK BAD DMBT1 SFTPA2 HMGN3 ST6GAL1 POLD2
TIPRL PRKCZ ADAMTS1 DCXR KRAS SCAND1 PPP3CA SLC15A2 ARPC4 PEX10 LAGE3 ZNF468 KRT17 ARHGEF3 MRPL58 ABHD3 VSNL1 FUT8 GEMIN2 ANGEL2 CHKB ZNF239 C1orf216 WNT5A SDC2
SASH3 CCL13 ESR1 DPYD BIRC5 FIBP RACGAP1 SMUG1 RWDD2B TRMT5 STK39 PYROXD1 ZBTB18 LSM4 PDP1 TMEM165 PLA2G7 SLC7A8 ENPP1 CDKN2C KLK5 RAB8A FCER1A TFR2

Gene set: CANX
calnexin. This gene encodes a member of the calnexin family of molecular chaperones. The encoded protein is a calcium-binding, endoplasmic reticulum (ER)-associated protein that interacts transiently with newly synthesized N-linked glycoproteins, facilitating protein folding and assembly. It may also play a central role in the quality control of protein folding by retaining incorrectly folded protein subunits within the ER for degradation. Alternatively spliced transcript variants encoding the same protein have been described. [provided by RefSeq, Jul 2008] (NCBI Entrez Gene Database, 821)
Link: https://ncbi.nlm.nih.gov/gene/821
